CPC014 VCAP 6H-stk249718-10.0
Homo sapiens, Enrichr library LINCS L1000 Chem Pert

Set type: genes differentially expressed after treatment with a drug or compound
Resource: https://clue.io/

Up-regulated or higher (22):
- NRTN (neurturin)
- ATP8A1 (ATPase phospholipid transporting 8A1)
- NR4A2 (nuclear receptor subfamily 4 group A member 2)
- SRCAP (Snf2 related CREBBP activator protein)
- CAPN10 (calpain 10)
- CLN8 (CLN8 transmembrane ER and ERGIC protein)
- CCDC59 (coiled-coil domain containing 59)
- C11orf71 (chromosome 11 open reading frame 71)
- TM4SF1 (transmembrane 4 L six family member 1)
- DCAF8 (DDB1 and CUL4 associated factor 8)
- PDE4DIP (phosphodiesterase 4D interacting protein)
- NUBP2 (NUBP iron-sulfur cluster assembly factor 2, cytosolic)
- ARHGAP19 (Rho GTPase activating protein 19)
- HNRNPA3 (heterogeneous nuclear ribonucleoprotein A3)
- DICER1 (dicer 1, ribonuclease III)
- PTMA (prothymosin alpha)
- ELF5 (E74 like ETS transcription factor 5)
- PLXNB2 (plexin B2)
- PRCP (prolylcarboxypeptidase)
- NPR2 (natriuretic peptide receptor 2)
- HNF4G (hepatocyte nuclear factor 4 gamma)
- NPRL3 (NPR3 like, GATOR1 complex subunit)

Down-regulated or lower (22):
- ADO (2-aminoethanethiol dioxygenase)
- AGRN (agrin)
- ART3 (ADP-ribosyltransferase 3 (inactive))
- ATXN10 (ataxin 10)
- CD84 (CD84 molecule)
- CDC42 (cell division cycle 42)
- CEP68 (centrosomal protein 68)
- CLU (clusterin)
- CTBP2 (C-terminal binding protein 2)
- DHRS2 (dehydrogenase/reductase 2)
- ENSA (endosulfine alpha)
- FAM120A (family with sequence similarity 120 member A)
- HCG4 (HLA complex group 4)
- HSD17B12 (hydroxysteroid 17-beta dehydrogenase 12)
- KARS1 (lysyl-tRNA synthetase 1)
- LYRM1 (LYR motif containing 1)
- MIA2 (MIA SH3 domain ER export factor 2)
- NRG1 (neuregulin 1)
- SEC61A2 (SEC61 translocon subunit alpha 2)
- SMNDC1 (survival motor neuron domain containing 1)
- SNTB2 (syntrophin beta 2)
- ZMIZ1 (zinc finger MIZ-type containing 1)
